Organism: Homo sapiens
Source: Enrichr library LINCS L1000 Chem Pert
Set type: genes differentially expressed after treatment with a drug or compound
Resource: https://clue.io/

Up-regulated or higher (58):
- FGFR1 (fibroblast growth factor receptor 1)
- AKAP12 (A-kinase anchoring protein 12)
- HMOX1 (heme oxygenase 1)
- AGR2 (anterior gradient 2, protein disulphide isomerase family member)
- C1R (complement C1r)
- FSTL1 (follistatin like 1)
- DNAJC12 (DnaJ heat shock protein family (Hsp40) member C12)
- PLIN2 (perilipin 2)
- CEACAM6 (CEA cell adhesion molecule 6)
- PLAAT3 (phospholipase A and acyltransferase 3)
- DDIT4 (DNA damage inducible transcript 4)
- C7 (complement C7)
- LDHB (lactate dehydrogenase B)
- LGALS1 (galectin 1)
- KLF10 (KLF transcription factor 10)
- CDKN1A (cyclin dependent kinase inhibitor 1A)
- SYT1 (synaptotagmin 1)
- SNX11 (sorting nexin 11)
- NRN1 (neuritin 1)
- IFI27 (interferon alpha inducible protein 27)
- EXOSC4 (exosome component 4)
- IGF2BP3 (insulin like growth factor 2 mRNA binding protein 3)
- MSN (moesin)
- CCN1 (cellular communication network factor 1)
- FABP7 (fatty acid binding protein 7)
- BEX1 (brain expressed X-linked 1)
- BST2 (bone marrow stromal cell antigen 2)
- MLLT11 (MLLT11 transcription factor 7 cofactor)
- ALDOC (aldolase, fructose-bisphosphate C)
- TIMP1 (TIMP metallopeptidase inhibitor 1)
- ZFP36L1 (ZFP36 like 1 zinc finger CCCH-type)
- CLEC2B (C-type lectin domain family 2 member B)
- GLRX (glutaredoxin)
- PLAU (plasminogen activator, urokinase)
- APOD (apolipoprotein D)
- IDS (iduronate 2-sulfatase)
- IGFBP4 (insulin like growth factor binding protein 4)
- SLC16A4 (solute carrier family 16 member 4)
- RBP1 (retinol binding protein 1)
- ETS2 (ETS proto-oncogene 2, transcription factor)
- ANXA1 (annexin A1)
- HSPB8 (heat shock protein family B (small) member 8)
- SYNGR3 (synaptogyrin 3)
- MT1X (metallothionein 1X)
- KRT19 (keratin 19)
- CDC42EP3 (CDC42 effector protein 3)
- SPTSSA (serine palmitoyltransferase small subunit A)
- CADM1 (cell adhesion molecule 1)
- FOXO4 (forkhead box O4)
- ALDH1A3 (aldehyde dehydrogenase 1 family member A3)
- RHOBTB3 (Rho related BTB domain containing 3)
- S100A6 (S100 calcium binding protein A6)
- SRPX (sushi repeat containing protein X-linked)
- DKK3 (dickkopf Wnt signaling pathway inhibitor 3)
- GNG11 (G protein subunit gamma 11)
- EPHX1 (epoxide hydrolase 1)
- HLA-DRA (major histocompatibility complex, class II, DR alpha)
- TSPAN8 (tetraspanin 8)

Down-regulated or lower (27):
ADI1 EPRS1 VEGFA NR4A2 H1-2 GLUL GPR183 SULF1 PDLIM1 MYBPC1 CA2 MAFB ZDHHC6 PRR7 IARS1 NAT1 LTF PRPF4 ZNF395 SERPINA1 GJA1 ENPP2 POSTN ESR1 PALMD
GOLGA8A IGHM

Set: LJP008 MCF7 24H-entinostat-3.33
